Organism: Homo sapiens
Source: Harmonizome dataset Carcinogenome Chemical Perturbation Carcinogenicity Signatures
Set type: small molecule perturbation
Association: gene-small molecule perturbation associations by differential expression of gene following small molecule perturbation
Measurement: gene expression by L1000 assay

Increased expression (1000):
UBE2L6, SLC27A3, TIMP2, IFNAR1, SHB, NOTCH1, TENT4A, PTK2B, FUT1, PPP1R13B, PLP2, MMP2, TESK1, BUB1B, H2BC21, IL1B, SOCS2, CIAO3, BPHL, LCN2, RFNG, PAF1, EDN1, EML3, PIK3CA,
HERPUD1, INPP4B, DFFA, TGFB3, CCL2, ATP11B, DNMT3A, UBQLN2, SOX2, PMM2, FOS, MOB3B, ABHD4, ZNF589, RBM41, TRAPPC6A, CEBPD, NIT1, NFKBIE, CLDN14, CBR1, PRKX, PMAIP1, SH3BP5, CAPN1,
APOBR, MSRA, FCHO1, DGKB, FAABTP, DRD1, STK10, FEZF2, VENTX, TRIM13, ZBTB3, PRR15L, FZD1, PRSS16, ICAM5, BNC1, ADGRG1, CCNA1, CDC42EP3, ALAS1, PTPRK, CACNA1C, TERT, FRMPD4, GRIN2A,
CSNK1E, AIPL1, ZNF221, CD200R1, B3GALT5, ARL4C, UNC13A, WASHC5, PLA2G4A, LYN, SMIM40, TSC22D3, GHR, IL37, CTSD, ZNF362, RAB21, FGFR2, COLEC10, MOCS1, HTRA1, CACNG3, CPSF4, RFTN1, GPATCH2L,
GFOD1, STAP2, SQOR, GJA9, ADAM21, THSD4, RPS6KA6, TCF7L1, CAMKV, MYO16, CAB39L, RBM15B, DLX5, DCAF4, GHRH, TCEA2, SPTLC2, GPC1, ST8SIA3, PRKAG2, PRKG1, AANAT, A4GNT, SSTR4, STX4,
NXPH3, C2CD2, RIPK4, TAS2R10, GNAT2, NHLH1, HAT1, RIPK1, SNX13, IKZF1, GCNT4, ZNF74, PELI1, MBTD1, CRYGB, ULK1, DCAF13, ZNF440, CXCR4, UGT1A8, KIF26B, TAS2R3, SUSD4, SCN3B, HABP2,
PCDHGA11, EMX1, NACAD, HMOX1, TLR3, TBXA2R, EXOC6B, AP3B2, HTR3B, PRKCE, SYNPO2, KIF24, SYT13, DYRK3, SHC3, TNFAIP8L2-SCNM1, RNF122, GPR85, CNOT4, GABRR1, GPR132, CAMK1D, PLA2G2F, NR1H2, ZFP36,
PDE1B, LINC02854, BEST2, GFM1, ZNF141, COL4A1, TEX13A, BARX1, ANO2, CYSLTR1, KCNA1, VTCN1, RAI14, CAMSAP2, POLM, EMILIN2, MAGIX, RAB11FIP1, USP53, KANSL1L, PDE6H, DRP2, BCO1, OR10H3, PCDHA9,
FBXL12, ARMCX4, ZNG1A, ACVRL1, PTK2, USP29, MAPK7, CRB1, AOC1, TXNRD1, EXO5, PTPRN, IMPG1, HTR1E, NOPCHAP1, TREML2, OCM2, ADAMTS12, TRHDE, OR3A3, ZNF623, TES, MMAB, PEDS1, KHDRBS2,
CA4, KRTAP2-3, TRHR, SSTR2, BRME1, GADD45A, ITFG1, EPHA3, HHLA1, RCBTB2, OR2C1, PDE6B, CASK, SLCO3A1, TMEM143, GRB7, KIAA0408, GDAP1L1, CA7, SORCS3, PRDM14, CTSL, APOL5, ADCYAP1, PNMA3,
ANXA8L1, TP73, P2RY4, GABRA5, ONECUT1, SLC19A3, NEUROG1, RASA2, JCAD, EMC10, RTL8A, CRX, KRT83, ARMCX5-GPRASP2, TRPC6, NPDC1, SLC15A3, MGAM2, TCP10L, CRYBB1, DCX, PRMT8, HSPA6, PLCL1, AGPAT4,
EXT1, GPR173, KCND1, CYSLTR2, OR3A1, CHRM5, IFNW1, LRRK1, NFIL3, PCDHA6, OR1G1, GHSR, H2BC6, LHCGR, AKAP5, ZNF257, CDH9, AJAP1, SLC9A3, FAM246A, GAS6, EXD3, ZNF354A, ZBTB5, SLC17A4,
USH2A, KCNB1, BMP10, ZNF225, NVL, ADAMTS20, HTR2C, H1-5, CNTN5, THRB, ISYNA1, CCDC144A, CDC42EP1, CHAC1, NTNG2, C5AR2, CHST4, ACR, NIPSNAP3B, ZNF34, OR11A1, PITPNM3, IQSEC2, RGCC, NHERF4,
INA, AQP8, PCDHGA9, VN1R1, TACR3, SLITRK2, CABP5, ELF4, RELB, HOXC5, GJB5, GRIK4, LHX3, N4BP3, RIC3, NXPH4, OMP, RAD21L1, SCN2A, ETS1, OR1A2, FGF23, MMP24, CEP41, KCNA10,
FETUB, MC3R, FSCN2, ZNF682, CAMTA2, SIRPA, NPVF, ACTL6B, OR10J1, PRDM9, GUCY2F, SST, DUSP21, ARPIN-AP3S2, EPHB1, POU6F2, TBX6, PCDH11X, NMBR, FRRS1L, NRDE2, SARM1, PRH1-TAS2R14, RAC2, WRNIP1,
ZKSCAN4, SPIN2A, PTCD2, RAB33A, KCNIP2, IL25, GABRA4, CHRM2, SPATA7, MAMLD1, ETV3, ANXA1, KCNB2, LGALS13, COQ8B, SPINT1, LIN37, GPR27, MMP27, KCNS3, RNF17, CHRM4, TOPBP1, VPS35L, IPO13,
NIPAL2, MAGEB3, DGKA, PAPOLB, H2BC17, SLC34A1, PTPN14, PRRG3, SCRN3, KCNAB1, KIR3DL1, NOL3, ZNF154, CETN1, STXBP5L, KIRREL1, SPATA31A3, ROBO3, ZNF345, CNKSR2, DNAJB5, GPR75, EFS, RNF125, CYCS,
CHD6, WNT7B, ZIC3, IL10RA, NPHP1, GPRC5D, LOC100652777, ZNF500, GRIN2B, MAST3, IL4R, OR2H1, GLRA3, DIPK2B, SAMD4B, RUSC2, NOTCH4, RPGRIP1, SPAM1, SEMA6B, YPEL5, SOX18, FOXH1, ARHGEF7, PDYN,
GNB3, MAGEC3, TP53BP2, CHRNB4, ST7L, SEPTIN5, IL22, FSHR, ZNF80, FGF5, HAO1, TULP2, RGPD1, FCRLB, KIAA1614, PTPRC, KCNH6, GUCY1A2, OR2B6, MACO1, FFAR3, RAB40A, TAS2R1, TSPO2, TRPM6,
SIGLEC9, ADCY10, MMP13, TAS2R9, MED9, PHF13, ST18, ATOSB, TAS2R4, PLEKHG6, JPH3, MLNR, RASAL1, AMELY, EPHA7, PAX4, SOX14, ARHGEF2, OR12D3, RFX3, ZNF132, ZNF81, SYNDIG1, TMSB15C, CCDC71,
MMRN2, LAMB4, SLC7A4, PTPRF, MYOZ3, ADRA1A, OR7A10, DNAH2, RPS6KA5, TDRD12, TAF5L, POU4F3, RRH, FBXO28, ARHGEF9, GRM5, CDHR5, OPRD1, HCN4, TBR1, ZSCAN9, IGFBP3, TFAP2A, PYY, RASL11B,
KDM6B, ROGDI, ZNF471, ZNF235, KALRN, KIAA0513, IFT70A, KRT5, TCEANC2, LIMD2, CACNG2, IMPG2, AIFM2, IKBKB, GJA5, GLI2, PPARGC1B, GPR50, DNAJC17, CIRSR, CACNB3, EFNA2, IL3, HPSE, SH2B3,
TAC3, SH3GL3, PLEKHG3, EML1, BRINP1, SLC22A13, ZNF557, KLF13, GPR12, OXCT1, DNALI1, SERTAD3, ATP8B3, ATP6V1B1, SLC35A1, FRAS1, NNAT, GUCA2B, ENTREP2, PTPRU, RAPGEF1, GRM6, LOC102725023, MCC, NPY4R2,
TMEM259, EGLN3, CA5B, CTNND1, DTX3, PROP1, DOP1B, EDN2, RRS1, ZNF467, CALCRL, IFNA5, PSME3IP1, PRAMEF10, RNF186, TMEM35A, HOXA2, SLC1A7, PIK3R5, FOXJ2, CD37, TULP1, CACNA1F, ALOXE3, PAFAH1B1,
PTPRT, EFHC2, CCDC177, FBXW10B, KRTAP9-9, IFNA16, OR2B2, PDE12, EFCAB14, IL1R1, ZFR2, INSL5, SLC6A5, CCDC121, RAMP2, PPP2R3A, CASP10, NPBWR2, OR1E1, MTMR7, TAS2R13, ZNF33B, WNT6, TRIM49B, GFRA4,
NR2E3, POU1F1, IER5, MCHR1, PDE6C, OCRL, PCDHGA8, TBC1D17, ANKRD12, GPRIN2, GABRP, PLGLB2, ANGPTL2, LRRC8B, TEX12, RNF44, NTN1, MYH4, CFAP43, RCVRN, TEP1, PCK1, STUM, HOXB8, ENPEP,
TAAR5, REL, KIAA1549L, NOX3, ALX3, ZNF492, CD9, HSPB3, MYBL1, OSGIN2, CFLAR, ELMO1, FOSL1, ZNF407, IQSEC3, PARP11, NOVA2, PRND, SPICE1, SUPV3L1, BCL2L13, KLK1, PRAF2, CBFA2T2, DNAJC28,
SEMA4A, B3GALT4, CRHR2, DKK3, LRAT, STYK1, HPCA, COL4A6, OR2W1, ARMCX1, SEMA7A, MKNK1, CRYGA, DYRK1B, PLA2G1B, PACC1, BDKRB1, CNTNAP3B, KDR, CAMK1G, IL11, PEX5L, FBXL7, SLC25A30, TAPT1,
MS4A12, B3GALT1, TAS2R16, RTN2, GNAI1, SNX7, RUNDC3A, OR3A2, XDH, PLA2R1, LRRN2, PPIL6, KIF5A, POM121L2, GJA3, AQP7, IVNS1ABP, NECAB2, HTR2A, SPOCK3, SIGLEC6, HSPA1A, MUC1, GPR176, UBE2W,
NFKBIA, SH2D3C, ITGA1, DCC, OR5I1, IL1RAPL2, ZNF804A, GPR6, GRIK3, RAPGEF4, TSPAN2, SCRT1, NDST3, KCNK13, VHL, ZNF549, ZNF835, GABRG3, CD40, THPO, CABP2, TRIP11, ZNF514, CACNA1E, PTGDR2,
IFT22, BRSK2, CABP1, OPN1SW, LRRC32, ANKRD6, TBX1, KCNJ5, KRT12, MOGAT3, INS, JHY, ST3GAL5, KNL1, GPR87, SLC20A2, ZNF157, HID1, PTP4A3, ZNF780B, SRY, MYBPH, AGAP2, GNL1, DNAI4,
MROH9, PTTG2, SLC8A2, HPCAL4, MEF2B, IFNA7, CCDC87, PDZD7, TRIM2, DRD5, GPR37L1, ZBTB7C, TAS2R8, RAVER2, PSG5, PCLO, EPN3, SACK1E, ZIM3, SLC25A28, JOSD1, CALCR, DBF4B, SPSB1, PTMS,
ZNF749, XRCC2, MID2, REM1, FAM135A, VPS50, CSF1, DSTYK, TFCP2L1, RALYL, MYO3A, HCRTR1, SLC6A9, ADCY2, LARP6, MC5R, ELOA2, UCP1, CYP17A1, RHBDF1, SPMAP2, SSTR3, EFNB3, SLC52A1, ELMO3,
BAIAP2, ADAM30, GJD3, DUSP11, DAGLA, LUZP4, CLDN17, CALML3, CRYBA4, MRLN, THBS3, SYCP1, GNAT1, GLT8D2, CSRNP2, PGBD5, CORT, IL12B, KCNE2, OR10H2, FCN2, ADIRF, CRLF2, HOXB1, PSG2,
GPLD1, LRRC19, CASS4, MEAK7, TIGD6, ZKSCAN3, SLC2A11, KCNMA1, ATXN3L, CCDC57, HHLA2, KMT2D, PSG11, GIPR, GAL3ST1, ADAM29, NRL, ZNF674, NR5A1, BRDT, SSX1, BSN, HLA-DMA, NCR1, SNAP29,
WDR91, SLC5A2, HROB, TREH, GTPBP10, TMEM212, UGT8, ACTL8, FILIP1L, ESS2, PRAMEF13, ZNF180, CNOT3, IL17RA, B3GALT2, GSC2, ZXDB, PKDREJ, PRKAR2B, E2F2, UBE2Q1, SLC13A1, MYNN, OR2F2, QPCTL,
SERPINI2, GNGT1, PHF20L1, ARHGEF4, GPR161, FOXD1, ANP32D, IFT74, MAU2, TMEM8B, RARG, LMAN1L, VRTN, CALHM2, MSI1, PTPN1, GNRH1, ZNF701, INSIG1, SAYSD1, ERBB4, IFNA8, KCNC4, HSF4, ADM2,
CCT8L2, NLRP2, SYN3, EGR4, ZNF286A, OTOR, CREB1, ZNF585B, TRIM10, SYN1, CPTP, PRRG2, BEX4, TAAR2, NANOS3, AVPR1A, SEMA3D, COPZ2, DNAJA3, PRICKLE3, CCR8, RPL39L, OMD, ATRNL1, KIF21B,
C2CD2L, ATP2B4, OR2J2, IFNA10, PI4K2A, KLHL1, TSHB, TULP3, FOXD3, ABCA12, TTC22, FGF18, ARHGAP8, LPAR3, OR2S2, PPM1E, SMR3A, IL17F, AP4E1, ATP2B3, SLC28A1, INSRR, GPR21, NCS1, VEZT,
SNTG2, CYTH2, ANPEP, SPATA6L, KIF17, BICRA, PTGIR, AGBL3, MAGI2, RAB11FIP2, SCAI, MAP4K2, SLC2A4, PCDHA2, LOC124906280, NXF3, ZNF250, PAQR5, ADAMTS6, S1PR5, FGF12, ZNF214, RNLS, GDAP2, IFT54

Decreased expression (784):
ETFB, B4GAT1, ENOPH1, DHRS7, GALE, SKIC2, CD320, AKR7A2, HMGA2, PGM1, PUF60, SLC35F2, ISOC1, CCNA2, UBE2C, PYCR1, PGAM4, GAA, ARFIP2, SLC5A6, PCCB, PIK3R4, PROS1, RFC2, LBR,
PCNA, ZDHHC6, HSD17B11, MRPS16, STAMBP, C5, MELK, LYPLA1, STUB1, PLOD3, PCBD1, POLR1A, CASP7, TRAPPC3, PSMG1, DDB2, STK25, ADI1, CLTC, WDR7, CDC20, TSPAN4, MAP3K4, MRPL12, PLK1,
TOP2A, CRYZ, RNASE7, ASCC3, COG4, G3BP1, ATP6V0B, IARS2, TCFL5, ZNF274, FIS1, SUV39H1, PLEKHJ1, CDK1, MLEC, LYRM1, RPIA, NUP85, ALDOC, FKBP3, HDAC1, CCT7, PECR, TSEN2, TCTN1,
EIPR1, GLOD4, SLC25A13, PLS1, ACOT9, PAFAH1B3, THAP11, PEBP1, P4HA2, LSM6, NCK1, DSG2, BIRC5, CRTAP, NNT, ABCF3, COMMD3-BMI1, STAT1, UBE3C, PLA2G15, MRPS7, DRAP1, HDAC2, AGMAT, POP5,
PPP1CA, ABCB6, TATDN2, CHPT1, CHEK2, DCK, STMN1, TMEM109, LSM4, TFB1M, SNRPF, TMEM106C, SDHB, MRPL23, EPB41L2, TXLNA, CASC3, AKAP8, CDK4, LOC112694756, PARP1, POMGNT1, PPP2R3C, ETV4, MYCBP,
ANXA7, MYLK, TLCD3A, TIMM9, DDB1, ENDOG, PXMP2, BLCAP, PSME1, RPS26, SACM1L, KDM1A, EDF1, INTS3, EED, BNIP3, PSMD3, NIPSNAP1, PRCP, TIPIN, ASPSCR1, GTF2A2, IBTK, FAM216A, CLPX,
SELENOF, MNAT1, PMPCA, RBBP4, HEATR3, EMC6, TMED3, KDM3A, JPT1, ERO1A, BUD23, MRPS2, SORD, QDPR, HSD17B10, PPIC, CAPZB, MGST2, TBC1D4, PRPF39, ZNF443, CDC6, ASF1B, POLA2, AMDHD2,
KIF14, USP6NL, CMTM6, GFUS, PLIN3, IFRD2, TMEM147, PSMD10, MACROD1, FPGS, XPO1, POLR2I, SCAND1, ATP13A2, NDUFA1, CD151, POLE2, GCFC2, PSME2, CPVL, TSPAN6, RPS4Y1, MACF1, ATP1B1, CHEK1,
ELAVL1, SPTAN1, BLM, NAE1, DECR1, GMPPA, NUTF2, TOP2B, AGBL5, MCM10, GNAI2, IER3, NOLC1, GRAMD1B, POLA1, UQCR10, TMEM38B, TARBP2, SLC25A10, MCUR1, U2SURP, CMC2, GALK1, RSU1, PKIG,
NUP93, DTYMK, UBE2NL, ADAM10, SKIC8, NDC1, NAP1L4, SRSF9, THADA, SEC61A1, LRRC20, SUB1, PRKCZ, HSD17B12, COX17, TMEM135, CHMP4B, MARCKSL1, ENO3, PRR7, MEMO1, SATB1, ANAPC5, ARL6IP4, GRSF1,
RETSAT, ANKRD17, DCTD, CCNB2, ENTPD6, SLC35B1, KRT10, TMX1, POLR2G, MRPL19, MEAF6, ATP6V0E2, SHCBP1, HNRNPR, FABP5, CD58, COMMD3, PFAS, ICAM3, PLOD1, TCERG1, TRPC4AP, SLC39A6, SNX17, SEC23A,
USP1, SCCPDH, PTP4A2, LRIG1, CCT4, COG2, PDIA5, DLGAP5, LOC124907782, MTA1, CHSY1, C1S, CYTH1, KDELR2, ECHS1, BCAS3, TRAPPC4, ARHGAP19, ALDH18A1, DBR1, FBXL4, GLT8D1, SSR1, DDX1, CENPX,
EAPP, CRYL1, APRT, LASP1, ATP5IF1, PCBP4, LSM2, PRMT1, MALT1, CENPA, PHF2, NRDC, SMCO4, HNRNPA2B1, TBC1D16, TMCO1, MTG1, VDAC1, NME4, GMDS, CDC25B, PARP2, LRBA, MKRN2, ITGB5,
CENPN, NIP7, SOCS6, UBP1, CDC123, DUSP6, AFG3L2, NT5DC2, KIF2C, CTNNB1, RXYLT1, PAQR6, RPN1, PIP4K2B, SACS, CSE1L, MRGBP, GADD45GIP1, COBL, TPM1, CCDC90B, MAD2L1, BTN3A2, CRY1, COMMD1,
STAT5B, CNDP2, PEPD, DAZAP1, SLC37A4, TRAPPC12, PM20D1, YME1L1, ABCE1, SMARCD2, IQGAP2, PGRMC1, C2CD5, CCT3, DENR, CAPN7, URM1, SNAPC1, GTPBP8, PMP2, PAXIP1, LRPAP1, RDH11, HSD17B8, ATP5PD,
ACOD1, CBFB, TBCB, NME1, RBM14-RBM4, BST2, TRIP13, YTHDF2, TESC, UTP20, TIMM23, DAG1, MZT2B, NFS1, NELFB, GET1, COASY, TUFM, CKAP5, MBNL3, SCRIB, ACP6, CERS1, ATP1A4, ODAM,
FUCA1, LOC128031832, CSTF3, GLB1, EXOSC9, BLVRA, PDSS1, SOAT1, NUP160, ADO, NDUFA7, WDR1, SLC30A9, PTOV1, PIGT, ITGB1BP1, POLDIP2, RAI1, CTR9, SCRN1, RAB4A, NEDD8, HNRNPH2, GRB2, EIF3I,
NDRG3, CDH2, DCXR, TIMM13, DBF4, GPN3, ARF5, PTGES3, WDR43, SEC13, PSMB3, COPB1, LDHD, BLMH, TPX2, GOLPH3, APOA2, FZD7, HLTF, ALG8, ZCCHC24, CDK6, S100A9, SNRPC, PRPSAP1,
CLPB, RALY, ARPC1B, APOE, TSPAN13, SLC2A8, PRPF19, TMED2, RHOF, XPNPEP1, SELL, RHOT1, DDX5, EML4, DEK, SULT2B1, EHBP1, RPS6, BZW1, STT3A, GNPDA1, WSB2, NIT2, ANP32E, LGMN,
TFF1, HACD2, SKA1, DUS1L, HACD3, VKORC1, AGPAT1, RWDD3, RNPEP, IFITM2, RFK, GTF2H5, SMG5, PAICS, RETREG3, MAN2B1, SLC39A4, PDCD5, MRPL58, SBNO1, PDIA6, SERBP1, MBIP, RSAD1, OXSM,
PLCG1, ALG6, NDUFAF3, TTC27, TFAM, PRPS2, RPS27L, CNIH1, EDC4, DHRS11, TMOD3, CST3, AHSG, TARBP1, PPM1G, MYDGF, IDE, FGFR4, MRPL46, CDCA3, HNRNPF, NOAZFP, ODF2, TIMP4, NPR2,
MRPL3, RNPS1, LIN7C, AK4, GOLGA3, POLR2D, CSTPP1, BANF1, ATP5MF, SMARCA4, WDR82, POLR3D, ATP6AP1, APOA1, EIF4E, ANAPC15, PRMT3, KANSL1, PRNP, SEPTIN8, DYNC1H1, UQCRQ, GAMT, CMTR1, MTCH2,
THOP1, TM9SF2, CNOT9, IDH3A, PRUNE1, CYFIP1, YRDC, UBE2E1, KRR1, NISCH, CDKN3, KLC1, GINS2, DDOST, TSPAN8, RPN2, PARP4, COCH, ANAPC1, CYBA, SNRPD2, INTS13, MYBL2, TTC38, RELN,
UROS, GPS1, PALS1, GALNT1, TSPAN3, ID2, EIF4H, CPNE1, ARPC1A, S100P, TMEM134, SPTBN1, RAB11A, MIS18A, DONSON, SNRNP25, CKLF-CMTM1, RPL39, FKBP10, BCLAF1, UBA6, ATRAID, SYNGR2, GPD1L, YEATS4,
GTF3C1, SFXN1, LANCL1, AEN, TOR1AIP1, NAT10, EXOSC8, YWHAQ, NSF, BATF3, EMID1, CHL1, VAT1, PARG, ZNF593, TMEM208, NBAS, UQCRC1, LARS2, PMF1-BGLAP, CTNNBL1, DYNLRB1, ZBTB32, FBXO7, PTER,
SRP54, SPG21, PRPF8, SF3B3, APOH, PTCD3, OSBPL9, TRMT112, NEK4, ATP5MC1, TRIM28, UTP18, PPP2R2A, PPM1H, PHB1, NHP2, TBCA, PGC, SLC35H1, BCL7B, PEX13, LSM7, DDX46, ERP29, FER,
STX10, SSNA1, FDXR, HSPE1, PRDX4, LETM1, RALB, TSLIG3A, UBB, RUVBL1, MPHOSPH9, GCSH, PYGL, NPM3, AGR2, KIF4A, DDX54, SPTLC1, MRPS22, TM9SF3, VPS45, LMAN1, POLR2F, SERPINB1, UBE2N,
LYZ, DYNLT3, DSN1, NT5C, DCLRE1A, GLRX, NPC2, HYAL2, FLOT1, SEPHS1, PFN1, RUVBL2, DCPH1, MAPK13, TOM1L1, ERH, RNMT, ITGB3BP, IKZF5, LYRM4, PLEKHB1, CD99, TRIAP1, REST, NOL11,
ATOX1, SRPRB, RPLP1, PSMC6, SEH1L, GDPD5, TRAM2, SUMO4, NDUFA3, SLCO1B3, POLR2L, RPL18A, MSX1, COQ3, RFWD3, TEX264, DNM1L, SLIRP, PSMD13, E2F6, PSPH, TSC22D4, CSTF2, PGAP2, KRT33A,
ENTR1, HDDC2, SAC3D1, RPAP3, SYNGAP1, SGPL1, COL9A3, SLC9B2, RPS15A, UBR7, ZBTB11, PUM2, SEC16A, HSPA14, ELOVL2, RBM47, NUDT18, S100PBP, CCL18, LYSET, MRFAP1L1, PAIP1, SIRAL2, NUP98, RPS27A,
ANXA3, SLC38A6, AURKA, IPO4, ABT1, BOP1, PDF, SERPINC1, SEMA4D, EBNA1BP2, SLC41A3, COPZ1, TXNDC5, PUS7L, RPLP0, TPCN1, HIGD1A, RPL23A, NOC3L, TACC3, BRIX1, SHOC2, KIF15, G6PC3, CDT1,
PRPF38B, CGREF1, SAA4, PCDH9, RPH3AL, IPO5, PIGF, CDK2, THYN1

Set: CRCGN013_HEPG2_24H:B07
tamoxifen 20.58 um perturbation at 24 h in HEPG2 (Carcinogenome)
